BRD-K95935249
Homo sapiens, Harmonizome dataset LINCS L1000 CMAP Chemical Perturbation Consensus Signatures

Set type: small molecule perturbation
Association: gene-small molecule associations by differential expression of gene following small molecule perturbation
Measurement: gene expression by L1000 assay

Increased expression (191):
RHOBTB2, OAS3, KCNMB4, KIF16B, ACSM1, CHST5, TMCC1, CIAPIN1, MVB12B, ALOX15B, WWC1, PROCR, ARHGEF10, NXPE3, SLF2, FLRT3, CEP112, INPP4B, PTCH1, IFI27, HSPA12A, OGG1, NR2F2, OAS1, ZNF551,
GPR157, PPP1R14D, NDNF, EDN1, SEMA6A, CTNNAL1, CHRNA6, CCIN, FKTN, PUDP, CDC42EP4, WWTR1, NDE1, PLIN2, SAMD4A, NKAPD1, ACE2, HAUS2, SERPINB9, SPN, ATR, KRT2, SULT1B1, RPL23AP32, ANGPTL7,
SYNGR2, HELLS, CELF2, PDE4D, IFI44L, PNMA2, CGB3, ABCB1, MX2, BRD7P3, TYRP1, SLC4A8, KLHL28, HABP4, EPB41L3, CARD10, FUT8, FAM13B, TXN, UBE2D2, CALML4, AMACR, CPA4, P2RY6, MX1,
SOS1, TFPI2, LRRC19, LGALS1, PGAP4, CNDP2, SLC26A3, NECAB3, INTS13, LGALS3BP, FTO, MSLN, MRPL34, CCNJL, HOXD1, ALLC, POLR1B, AFF2, HSD3B1, MOB3B, CREB5, FZD4, ATXN7, LARGE1, HTR3A,
PGBD5, JAK3, RAPGEF5, ARHGDIB, GCM1, BHLHE41, RLBP1, PTK2, PON2, PARP4, LPP, GSTCD, SULT2B1, ANXA2P2, PXMP4, MYOF, TCF7, RPS6KA3, FBXW12, SFTPA2, CARMIL1, SPTLC2, SFTPB, QPCTL, C8orf44,
PITPNA, ANOS1, CDH5, SLC66A3, TACC2, GALNT6, CCZ1B, BNC2, WBP4, TAF4B, CCDC47, TBC1D9B, NDUFS6, ADCYAP1R1, PTGS1, PRR34, PLAAT3, MAGI1, PGAP2, ERG, CNTN6, KRT1, SDHA, NME6, EDEM2,
SLC6A4, FRZB, CSF1R, PARM1, PWP1, ZNF652, TEX10, EFR3A, NR2F6, LAS1L, RB1, SEC31B, SLC26A2, FBXO2, NFIB, CISH, SEMA3B, SHMT1, HHLA2, C1QTNF3, MBNL2, PLGRKT, NDRG4, TNFSF11, SLC17A1,
FUT7, MTUS1, GREB1L, ALDH1A2, ANXA2, GNLY, HEATR1, PSG4, RALGAPB, INAVA, TCP10L, CTSC, TH, ETV5, DDX10, TNFSF10

Decreased expression (158):
DHPS ADAMTS2 AIP SLC36A1 MED20 FGF7 CYP2E1 PLOD2 BST1 UAP1 PAX9 VEGFC KRTAP1-1 CLSTN1 LUC7L TRMT5 C1GALT1 SRPRB NAA50 DYNC1I1 FPR1 HLX HSD17B3 C11orf24 ASH2L
SEC13 RPL34 GRB14 IGFBP1 KAT5 DCPS PKD1 HAS1 POFUT2 MLX MASP2 CCL16 MEA1 AHSG PDE2A GRHPR THOC1 CMPK1 RING1 PLPPR1 KRT24 DEDD RAF1 WTAP MBD4
DLX5 H2BC21 HAMP H1-2 SLC27A5 SF3B2 SCMH1 CLEC5A SRF LCN2 CLK3 VPS45 CSN1S1 TBC1D13 STIM1 RAG1 PSMB1 SLC30A5 TMEM214 TTI2 COLEC10 C9 SAA4 SART1 CHRD
STUM F5 RSBN1 PSRC1 PADI4 LRP1 DGKB DSP CYP2C9 HMGN2 SNX2 KLHDC3 F2 SLC43A1 S100A9 CLCNKB HABP2 NUPR1 TBC1D1 PHGDH MAT1A LOX AARS1 PPP1CA TSC2
LEPR AKR1C4 COL2A1 GDI2 ZFPL1 ACBD3 SIX2 YJU2B DUSP9 BPI KAT8 HBB PIK3C2G LTF LRRC15 PPP1R8 S100A8 CFHR4 SERPINA4 CRELD1 GYPB TTC3 SEC16A OS9 ABCB6
ATXN10 COX7A1 SMPD1 F12 CDC5L COL5A1 NDUFV2 MMP9 RBM4 BCAS2 FIP1L1 CTSB ITIH3 PLAAT1 PPIE UBE2D3 IBSP KDELR2 CISD1 CYP2C8 CFHR2 F13B TREM1 RAB1B ANXA10
PACRG POLDIP3 MAPK1IP1L GNL1 MAPK6 RBM4B ARL4A TMEM168
